CRCGN010_HEPG2_24H:B21
Homo sapiens, Harmonizome dataset Carcinogenome Chemical Perturbation Carcinogenicity Signatures

1-nitronaphthalene 10.0 um perturbation at 24 h in HEPG2 (Carcinogenome)

Set type: small molecule perturbation
Association: gene-small molecule perturbation associations by differential expression of gene following small molecule perturbation
Measurement: gene expression by L1000 assay

Increased expression (40):
- MAP7 (microtubule associated protein 7)
- CYCS (cytochrome c, somatic)
- CBR3 (carbonyl reductase 3)
- LCN2 (lipocalin 2)
- TIAM1 (TIAM Rac1 associated GEF 1)
- MAMLD1 (mastermind like domain containing 1)
- MLLT11 (MLLT11 transcription factor 7 cofactor)
- HOXA10 (homeobox A10)
- RPP38 (ribonuclease P/MRP subunit p38)
- EPN2 (epsin 2)
- KLHL9 (kelch like family member 9)
- CASP2 (caspase 2)
- MAPKAPK2 (MAPK activated protein kinase 2)
- HLA-DMA (major histocompatibility complex, class II, DM alpha)
- SOCS2 (suppressor of cytokine signaling 2)
- MCM3 (minichromosome maintenance complex component 3)
- PRR15L (proline rich 15 like)
- NFATC4 (nuclear factor of activated T cells 4)
- TXNL4B (thioredoxin like 4B)
- BAD (BCL2 associated agonist of cell death)
- HOXA10-HOXA9 (HOXA10-HOXA9 readthrough)
- PPARG (peroxisome proliferator activated receptor gamma)
- CDK4 (cyclin dependent kinase 4)
- NKX2-2 (NK2 homeobox 2)
- MB (myoglobin)
- HBB (hemoglobin subunit beta)
- ZFP36 (ZFP36 zinc finger CCCH-type)
- HIGD1A (HIG1 hypoxia inducible domain family member 1A)
- HBA1 (hemoglobin subunit alpha 1)
- MATN2 (matrilin 2)
- MLC1 (modulator of VRAC current 1)
- ECM1 (extracellular matrix protein 1)
- SSBP2 (single stranded DNA binding protein 2)
- HOXA11 (homeobox A11)
- TIMM22 (translocase of inner mitochondrial membrane 22)
- HPGD (15-hydroxyprostaglandin dehydrogenase)
- TLE2 (TLE family member 2, transcriptional corepressor)
- LOC102724594 (U2 small nuclear RNA auxiliary factor 1 like 5)
- HSPB7 (heat shock protein family B (small) member 7)
- TGFBR2 (transforming growth factor beta receptor 2)

Decreased expression (40):
- ZNF586 (zinc finger protein 586)
- TLR4 (toll like receptor 4)
- OXA1L (OXA1L mitochondrial inner membrane insertase)
- CCDC86 (coiled-coil domain containing 86)
- SLC5A6 (solute carrier family 5 member 6)
- LAP3 (leucine aminopeptidase 3)
- IARS2 (isoleucyl-tRNA synthetase 2, mitochondrial)
- VAT1 (vesicle amine transport 1)
- PLEKHJ1 (pleckstrin homology domain containing J1)
- TM9SF2 (transmembrane 9 superfamily member 2)
- RNF167 (ring finger protein 167)
- FGFR4 (fibroblast growth factor receptor 4)
- TRIB3 (tribbles pseudokinase 3)
- DSG2 (desmoglein 2)
- EBNA1BP2 (EBNA1 binding protein 2)
- MRPS2 (mitochondrial ribosomal protein S2)
- NT5DC2 (5'-nucleotidase domain containing 2)
- NRIP1 (nuclear receptor interacting protein 1)
- TWF2 (twinfilin actin binding protein 2)
- PPP2R5E (protein phosphatase 2 regulatory subunit B'epsilon)
- RNPEPL1 (arginyl aminopeptidase like 1)
- TLCD3A (TLC domain containing 3A)
- STXBP1 (syntaxin binding protein 1)
- GNAS (GNAS complex locus)
- MGA (MAX dimerization protein MGA)
- PPOX (protoporphyrinogen oxidase)
- MAPK13 (mitogen-activated protein kinase 13)
- EIF2B4 (eukaryotic translation initiation factor 2B subunit delta)
- CCR5 (C-C motif chemokine receptor 5)
- CUTA (cutA divalent cation tolerance homolog)
- RALA (RAS like proto-oncogene A)
- GMIP (GEM interacting protein)
- ITGB1BP1 (integrin subunit beta 1 binding protein 1)
- GRK3 (G protein-coupled receptor kinase 3)
- CPNE7 (copine 7)
- ZNF813 (zinc finger protein 813)
- OCEL1 (occludin/ELL domain containing 1)
- TMC5 (transmembrane channel like 5)
- SMYD2 (SET and MYND domain containing 2)
- PLAAT3 (phospholipase A and acyltransferase 3)
